# CRCGN015_HEPG2_48H:E07

Organism: Homo sapiens
Source: Harmonizome dataset Carcinogenome Chemical Perturbation Carcinogenicity Signatures
Set type: small molecule perturbation
Association: gene-small molecule perturbation associations by differential expression of gene following small molecule perturbation
Measurement: gene expression by L1000 assay

methenamine 100.46 um perturbation at 48 h in HEPG2 (Carcinogenome)

Increased expression (8):
- MYBL2 (MYB proto-oncogene like 2)
- INPP4B (inositol polyphosphate-4-phosphatase type II B)
- INTS3 (integrator complex subunit 3)
- EPHB2 (EPH receptor B2)
- NARS2 (asparaginyl-tRNA synthetase 2, mitochondrial)
- DNMT3A (DNA methyltransferase 3 alpha)
- DENND2D (DENN domain containing 2D)
- ALG8 (ALG8 alpha-1,3-glucosyltransferase)

Decreased expression (9):
ALDH1A1, DHRS7, NUDT9, AKR7A3, ISOC1, TM9SF3, AKR7A2, CCT6A, PDLIM1
